# BRD-K88573743_A443654_HME1_24_h_0.04_um

Organism: Homo sapiens
Source: Harmonizome dataset LINCS L1000 CMAP Signatures of Differentially Expressed Genes for Small Molecules
Set type: small molecule perturbation
Association: gene-small molecule associations by differential expression of gene following small molecule perturbation
Measurement: gene expression by L1000 assay

Increased expression (71):
1060P11.3, ACKR3, ALB, ANO1, ARL4C, ASRGL1, CCN1, CCN3, CD44, CD58, CDK5RAP3, CERS6, CPSF1, CRYAB, CXCL8, DTL, DUSP4, EIF5A, ESR1, FABP4, FBN2, FGF9, GRB10, GRN, HBB,
IGFBP7, JAG1, KRT23, KYNU, LBH, MAP1B, MMP1, MSX1, MTF2, MUC16, NAV2, NEFL, NETO2, NKTR, NTRK2, PAN2, PCBP2, PILRB, POLR1D, PPIG, PROM1, PRPF4, PTCH1, PTPRO, RPIA,
RTN1, SAT1, SCGB1D2, SCGB2A1, SCGB2A2, SERPINB2, SOX4, STAT1, STK38L, SYBU, TAGLN, TCN1, TFAP2A, TFF1, TFF3, TMEM63A, VTCN1, ZBED1, ZNF266, ZNF91, ZNF93

Decreased expression (75):
SPTBN1, CIRBP, PSMB8, HMGCS1, TOX3, RAC2, SLC16A4, ADI1, MSMO1, INSIG1, UQCRC2, ABCC4, SKIC8, PIR, UBE2L6, DLK1, GREB1, SKAP2, IDI1, CALR, FDFT1, ODC1, HMOX1, PDIA4, BEX3,
PTGES, SPP1, JADE2, EIF5, NMI, DHCR24, MOXD1, C6orf62, GALE, S100A8, HSPB1, YME1L1, PDGFA, SCARB1, RAD23B, ATF5, TSPYL5, RPS11, ENPP2, EDNRB, MAP7, SIK1, TPST1, TUSC3, TCF21,
SDF2L1, FDPS, ITGB5, STAP1, CXCL13, TMEM135, MLF1, RGS2, CRELD2, DDIT4, PLK1, GNG11, ERAP2, CYP51A1, ELOVL6, C1orf116, GSTT1, ALDOC, B3GNT1, ACSL1, LGALS3BP, FADS2, FADS1, MAPKAPK3, DHCR7
